Set: CRCGN015_HEPG2_48H:H19
Species: Homo sapiens
Database: Harmonizome dataset Carcinogenome Chemical Perturbation Carcinogenicity Signatures
Description: estradiol 104.34 um perturbation at 48 h in HEPG2 (Carcinogenome)
Set type: small molecule perturbation
Association: gene-small molecule perturbation associations by differential expression of gene following small molecule perturbation
Measurement: gene expression by L1000 assay

Increased expression (1000):
PACSIN3, WDR7, BZW2, MAP7, AMDHD2, KIAA1614, EFNA3, POLL, SHARPIN, MADD, H2BC12, EPN2, VPS28, WDTC1, RPL10L, CTBP2, CASP2, NYX, H2BC21, DNAI4, ASIC4, FUT3, CDX1, CFAP69, NPY4R2,
STAP2, MROH7, EDN1, HERC6, DOC2A, GPR132, KREMEN2, SPEF1, GNA15, CDH22, CRYBA4, SLC75A1, TH, CACNA1B, TFAP2B, CLDN7, YPEL5, NPR1, CCDC33, PEX7, GBA1, MUC2, OPTN, INSL5, CXCL2,
KRT32, INPP4B, PALM, FAM90A1, ST14, CRYBA2, PAX1, PAPSS2, MLF1, KLF4, JUP, PRSS50, SHB, ADRA2B, ADAM30, NMBR, GBX1, FNDC8, LDAF1, LAGE3, MRLN, DNAJC17, NFKBIL1, IGFBP3, RPS6KA2,
APOL5, OTOR, ANKRD37, MAMLD1, KISS1, PLCH2, AMHR2, GREM1, BAALC, KCNQ4, DNAH6, SPTBN2, AQP8, TSC22D1, TPSG1, SMPD2, AMN, GRHL2, WNT6, ICAM5, PRSS16, ZNF688, CD163L1, TUBA4B, DUSP8,
JMJD4, HERC2, BEGAIN, ZBTB22, PRKCG, CA7, KLK5, SSTR3, KANK3, ATP2C2, HYI, TAAR5, ECEL1, GUCA2B, CYP17A1, CYB561, IFT27, PDE6B, DACH1, DNAH7, NR5A1, KIF17, TIMM22, SATB1, IFT56,
CACNA2D3, FRMD1, MISP, PARD6A, TRPM2, GUCA2A, ASIC2, KRT6B, LMCD1, HOXC5, PRDM14, ZCWPW1, CLDN8, NDRG1, RUSC2, SQSTM1, AMH, THBS3, BRME1, TARS2, KRT85, ROBO4, SOSTDC1, CRYBB1, LMX1B,
COLQ, DUSP28, CSDC2, FLT4, FNDC11, HR, RNASE12, PRLH, DRC11, ZNF365, CDX2, ARHGEF4, CA4, CRYBG2, PRSS22, TULP2, CDC42SE1, RPS6KA6, TSNAXIP1, KCNE1, SYNGR1, CNGA1, DNAI1, GUCY2C, MUC3B,
KCNA1, PAOX, LOC102724428, PRAMEF13, INSRR, RIMS3, THEMIS2, CFAP46, TMEM143, GAS6, ADM2, ACTL7B, MMP17, SPIN2A, CELA2B, MPPED1, DRD2, DHX32, GPR153, EDN3, PDZD7, AK5, PPP1R16B, TSC22D3, MEGF6,
NME5, H2AP, KCNC4, PGK2, BFSP2, GJA8, PMFBP1, EFNA4, WDR19, OPRD1, ULBP2, SLC4A3, RPL39L, FUT6, PPIL6, ARPIN-AP3S2, PRSS23, PHOX2A, SLC1A7, ZDHHC13, NR4A2, FGF3, SPAM1, EXTL1, IL1RAPL1,
SPA17, CUL9, MYO1D, CCDC40, GIPR, H1-2, CRYBB3, CRX, SPATA7, H2BC6, SYP, TFAP2C, ALX3, STARD5, PPP1R14B, CSTPP1, HDHD5, CRY2, KRT3, TACR3, SIGIRR, CTIF, INSL6, STMN2, NOVA2,
HCN4, SLC22A17, ROBO3, SERPINI2, DGKQ, BSCL2, BAIAP3, GPR162, PROP1, PTPRT, PTPRE, ESRP1, TNFRSF13B, OR3A3, AVPR2, GK2, BAMBI, ITGA5, CDKL1, AGAP2, RAB25, LYPLA1-TCEA1, SSTR5, DAGLA, MS4A12,
CALML3, TULP1, CRYGB, CHAC1, NHERF2, PDE4B, DGKI, DIPK1A, ARC, ARMC7, MEF2D, MGAM2, CRABP1, LDHC, SPRR3, PFKM, TSSK1B, DDIT4, NME8, CRIPTO3, POU3F3, ZFAND1, ZC3H3, SV2A, MMAB,
SLC37A1, OR10J1, AKAP3, DUSP4, TPPP, USP29, CABP1, CLXN, PDE6A, SCN3B, PSORS1C1, ZNF35, FOXI1, EFNA5, TUBAL3, GPR173, CSF3, CABP2, RND3, KIAA0319, PRM2, POMC, GJB5, KRT37, TNFAIP8L2-SCNM1,
SEPTIN5, FFAR3, SHC3, LDOC1, PNKP, PTK6, GUCA1B, PLSCR2, TCP11, HSF1, IFT140, DBH, IL1B, TSKS, H1-3, CPLANE2, PCLO, DRG2, DNAAF8, HLX, ENTREP2, RFX1, ZPBP, DNAH9, PTH1R,
CLCA4, CDCP1, FOXJ1, ABCA4, ARHGEF28, SEC14L4, KCNG2, TLE6, OR7E24, CAPN11, DNAAF11, ST6GALNAC5, PTPRN, SLC9A3, HRH2, CYP21A2, PRRG2, INS, CLDN9, INSM1, DOC2B, B9D1, WNT7A, VRTN, ZNF747,
H4C7, VIPR1, ZMYND10, ANO2, CTSD, BRS3, HEYL, PMVK, CCIN, PLSCR3, RAPGEF3, MYH15, SLC30A3, CFAP45, H3-4, CHRNA4, INTS8, TLN2, ARHGEF16, MINDY3, ETV3, CHRM5, LRRC19, NRDE2, DHRS9,
SNAP91, SMU1, FIG4, DNALI1, BMP10, GP9, NOL4, BNC1, LEFTY1, MEF2B, RASL10A, GSTT4, S1PR2, TRAPPC9, SPINT1, NPAS1, NECAB2, PRDM12, TPD52L1, ARL15, GCG, PPOX, SYT13, ASCL3, GPR15,
NOX1, PHYHIP, HESX1, CEBPD, NHERF4, PRICKLE3, CSPG4, SPATA31A3, GRM4, DYNC2I1, PDHA2, TUFT1, IL12RB1, GDAP1L1, ADGRF1, VSIG10, PTPRS, STON1-GTF2A1L, ARMCX1, MOGAT3, ZFYVE26, KCNQ2, PRDM8, PRRG3, TSSK2,
SLC35C1, LOC124906280, GSG1, HUNK, SCAMP5, ARMCX4, RLBP1, CYP11B2, OAZ3, CRYM, EMX1, COQ6, DNAAF1, MORN1, TRAF5, DOT1L, EPN3, GPRIN1, CNNM2, RASL11B, AANAT, MAF, P2RX1, UBE2L6, OVOL1,
CDH17, LILRB5, FAM246A, CEACAM5, PEX16, CARD14, HSPA2, KIF16B, STAG3, DSG3, DSC3, CCKAR, SLC18A1, P2RX6, FAM76A, SEMA4A, NELFE, TUBA4A, LTC4S, ST8SIA3, HMX1, SLC12A2, FGF6, INSL4, TPSD1,
DOK3, MLLT3, UFC1, PARP8, ZBBX, MN1, PCDHGA11, CAMTA2, ABCA3, IPO13, KCNK10, HTR1F, MMP23B, PGP, RAMP2, SLC13A4, INPP1, EPB41L1, AVPR1B, B3GALT5, OXT, UBA7, TAS2R1, TP73, ATOH1,
SLC22A8, PPDPF, IRX4, GTF2IRD2B, FAM163A, NEUROG3, B3GALT4, PDCD1, CALHM2, LYZL6, FSCN2, APOBR, LINC02210-CRHR1, SIPA1L3, CHRM4, SHOX, GUCY2F, LRRC49, MMP3, PARP6, GNB3, PIK3R5, CYTH2, SCNN1D, CDK5R2,
ST8SIA5, LARP6, ST7L, DRC3, PYCARD, DTX3, SCN4A, BPI, SLC50A1, TAB1, CUBN, EFCC1, CTSZ, PIK3CA, CALCR, CDHR1, PRMT8, OVOL3, NXPE4, IL1R2, DDX43, SFXN3, IL23A, IFNW1, ICA1,
CEMP1, TAS2R3, TTC22, MAP3K5, LRRC36, GHRH, CHMP5, PHF1, ANKRD1, ZNF816, ADAP1, ZFTRAF1, NOP53, CYB5R1, TSGA10, GJA3, SARM1, BTBD8, ACHE, HECW1, DIPK2B, RAB11FIP2, BHLHE41, ZNG1A, MYO15A,
TEX11, EMX2, SGCA, MC3R, PTCH2, ZNF215, SACK1E, TBK1, TJP3, TNFAIP1, EIF3H, HTR1D, CDON, DUSP21, WHR1, APH1B, PCDHGA5, TRIB3, DNAI7, MAPRE3, SLC5A5, TBXA2R, GPAA1, UCN, KIAA0930,
H2BC11, CMKLR1, GALT, PLK2, KRT15, AFAP1, SIGLEC15, ATF3, GHSR, ARMC9, GFOD2, CYP11B1, KCNJ14, ZNF528, RAB31, IQSEC2, PPP3R1, GRM5, PPP2R3B, VPS33B, STIMATE, SEC22B, IL6, GUCY1A2, ENAH,
JPH3, KIF5C, GPX5, TNFRSF6B, RNF186, ADGRB1, FOXP3, TLX2, S100A11, KCNQ3, SOX30, EFNA2, TP53AIP1, PLEKHG3, NEUROG1, ZNF75D, FUT1, CA5B, SLC6A9, PTP4A3, CD79B, MLLT1, CACNA1D, NR4A1, AP3M2,
CXCL3, TMEM40, GRIN2B, NACAD, ZNF423, CTAG2, CHGB, CLBA1, SCN8A, NOS1AP, PTGIR, NKX2-5, CCDC81, CALY, INA, ZNF219, ARL2BP, PITPNM3, CACNG2, DNASE1, SEPTIN4, SLC22A14, KRT75, DRD4, HTATIP2,
IRF7, PLPPR4, BCAT2, CCDC87, NFIX, HAPLN2, NDOR1, PLPP2, TRIM29, KRT83, CA6, DNAI2, PACS1, NMUR1, HSFX2, PNMA3, CXCL1, ALLC, SLC5A4, VSX1, PCDHA10, LOC100652777, HSPB3, PCDHGA1, KCNJ5,
SCRT1, HHLA1, APBB1, VILL, SHANK1, MUC16, STXBP5L, TLL2, SLC27A6, ZNF821, CD200R1, PLEKHM1, CATSPERZ, ASIC3, GRM3, ARHGAP22, HROB, CRIM1, PLEKHG6, NTN3, TAFAZZIN, GCGR, DPEP1, PFKP, SLC52A1,
TNK1, KATNB1, SLC24A4, VLDLR, FEZF2, MILR1, RGS14, SPTB, SERPINB2, GPR161, LOC124906741, JOSD1, NPFFR1, CYB5R2, RTN3, HSD17B14, SLC22A6, TMEM223, VDR, ULK1, BIK, ACR, SLC8B1, KLK15, HSD3B2,
PEX5L, RXRG, CHRNG, DYRK1B, NECTIN1, KCNA10, FOLR3, GPA33, DLEC1, H2BC4, COL17A1, WNT16, AP4M1, STOML1, THBS2, PRKN, NOTCH3, BAHD1, POM121L2, RBFOX1, CSH2, USB1, GHR, GNAT3, CDSN,
DDX41, GPR21, ACTL7A, MMP24OS, BEST2, S100A5, PRKX, MCHR1, RIN2, ZFPM2, LAMC2, ZFR2, PHOX2B, CCL2, ZNF221, MSH5, LUM, TEX13A, HAX1, VPREB3, GFM1, TAC4, BMP7, PRR13, TTC9,
PDE9A, SEMA6B, PPP2R5B, OCA2, MTMR10, ACE, CHRNB4, CSRNP3, OR10H1, FST, ADAMTS12, RIMS1, FABP2, CHST1, PDE7B, ACVRL1, CDC50B, MUC13, OSBPL7, CAMK2B, NPVF, ERVMER34-1, USP2, DCTN6, BET1L,
ACTL6B, PERP, HOXC4, IRS2, CLDN17, TNFSF9, ATP2B3, LDHB, LYL1, CHRNB2, VPS35L, BEX4, KCTD17, SLC22A2, FGD2, RAB3A, GRIA4, GAGE8, GHRHR, PSG6, NIPSNAP3B, IGHMBP2, CST8, RBP3, LFNG,
MUC4, B3GALT1, EVPL, PRDM9, DLGAP2, NEURL1, SSTR4, SRPK3, RUNDC3A, NFATC4, CRYGC, SLC5A2, JHY, FKBP6, GRIK3, NLRP3, ZFP36, HMHB1, NTRK1, COPG1, RGS18, MMP27, RANBP17, SLC11A1, PPP1R14D,
CLCN1, GSTK1, FANCE, TUT1, SCPEP1, CACNA1C, BRDT, IL3RA, IDUA, RUSF1, GLP2R, EPHB6, TSHB, MEF2C, STX4, ANGPTL4, PTGER1, HS3ST2, CHD6, KRTAP2-3, ATP10B, SLC12A1, PLCB4, ALK, FAM50B,
PLA2G2E, SPMAP2, CASS4, OMP, BFSP1, METTL25B, HTR4, BTG1, STAT2, RNASEL, KCNMA1, SZT2, RGL4, LY6G6C, TREH, CDX4, SEMA6C, SLC26A1, QTMAN, GALR2, CNTN1, A4GALT, CCT6B, S100A14, H2AC7,
SYT5, GNRH2, OR1A2, SHCBP1L, TERF2IP, MRM1, S1PR5, IQCE, IQSEC3, LXN, TASL, IL36R, GPRIN2, BTN1A1, RAB11FIP5, PLA2G6, KCNH1, SH3TC2, LAMB3, PDGFA, RIBC2, LRRC3, CTNS, WNT11, PRODH,
NDRG4, TRIM3, SLC6A3, TPH1, MSH4, LY6G5C, LRIT1, FABP3, LCN2, PPP1R2C, SLC1A2, MAPK3, LCN1, KLHDC8A, PADI4, NINJ2, MINK1, FRMPD1, MTHFR, GRK1, BDKRB2, TOP3B, L1CAM, CSGALNACT1, IL20RA

Decreased expression (521):
APOA2, APOH, ANXA5, PDLIM1, MRPL19, PECR, RPS4Y1, KIF20A, RHOB, CNDP2, MCM3, BIRC2, ITIH2, FBF1, CCNA2, TOP2A, KIF14, STARD7, EZH2, EPB41L2, A2M, AHSG, TPX2, APOB, OSBPL11,
MAGED1, NAA15, ORM2, NNT, UQCC1, LGALS3BP, CPB2, PLK1, RPS6KA3, NCOA4, ORM1, STMN1, ALDH1A1, WDR82, USP1, PLOD1, PPIG, BIRC5, ANKRD17, KIF18B, DONSON, CCR7, FDFT1, ELOVL2, MAGT1,
ZNF587B, ATAD2, ARL5A, FXN, SUMF2, AMBP, SERPIND1, CCNB2, POLA1, HMMR, CDC20, HMGA2, ZNF587, PIPOX, SULT1A2, PCYOX1, ASF1B, SDHAF3, APOC3, RAB27A, C3, FBXO5, HHEX, CFI, CTSC,
MTTP, ASGR1, PARP4, ITGAE, LCAT, CPNE2, ANKRD10, MTO1, AHCTF1, DLGAP5, TM9SF3, TF, ZZZ3, EML4, RMI1, CEP76, MBNL3, UBA2, RFC2, TEX10, MBL2, SCRN1, AUH, CPVL, ABCG5,
NUP62, SERPINC1, COL9A3, TTK, GOT2, TFB1M, SNX7, LIN7C, SMC5, ANAPC1, RBM15, TMEM123, LYZ, CTSH, AKR1D1, KIF18A, BARD1, SCFD1, SMCHD1, HJURP, SNRNP25, CSTF3, RAB20, TJP2, GLDC,
CD2, PSME1, JPT2, PGC, CASP3, MCM5, SMG8, APOA1, EMC8, ECI1, PMPCA, SPDL1, MPHOSPH10, SERPINA7, URM1, OIP5, TNFAIP8, PROS1, MRPS2, ZNF134, SEC16A, NFIL3, S100B, DBF4, CENPA,
DNAJA3, PRELID3A, NDUFAF4, RNMT, FKBP3, GALNT2, LBR, HEATR1, ABI2, CASC3, RPS6KB1, ECHDC1, ASPM, BLTP3B, TRMT5, TMED7, SRP54, LYSET, ZNF227, HACD2, KIF1B, CDC45, ACSL3, EIF5B, STX17,
PLIN2, SETD5, ETFB, FTL, PRC1, CD320, MAP3K2, UTP3, AFG3L2, SEC23A, POLE3, ARPC1A, KDM1A, KLHL27, HEBP1, UBIAD1, SPC25, RELN, MCM10, HIBCH, ACO1, CDCA8, SORD, ASGR2, ANGPTL8,
DNAJC9, ZBTB11, CD96, ADPGK, NDC80, PAK1IP1, ERCC6L, TRAPPC3, HPD, ARL6IP1, PNN, RPS6KC1, GPATCH8, ADI1, VAMP3, GPC3, MSX1, CAVIN2, PDE3B, LCMT2, KIF23, IL13RA1, PPM1D, PSMG2, PUM1,
OSBPL9, PARN, PPIF, KANSL1, FNBP1, SERPINA1, UGGT1, FASTKD5, PLAC8, SPOP, RETREG3, CBFB, SLC2A10, SAA4, SEH1L, SIAH2, LARP4, GALE, PSMD10, LAMC1, PLPBP, KIF11, MBIP, NCAPD3, RBM14-RBM4,
PSRC1, MYCBP, MRPS15, CSK, BZW1, POLR1G, SLC25A13, EIF3J, RAB4A, CDK6, ESF1, TFB2M, GLG1, PBK, MTR, HLF, CENPF, LOC128031832, SERPINA3, RBM42, DHFR, HMGN2, NAA35, NFKBIA, DECR2,
SYNGR2, CENPN, TYW1, PRMT1, SDF4, GAS2, PTP4A2, UQCR10, HSDL2, SERBP1, GCFC2, ZNF518A, TTF2, SPPL2A, DHRS2, SUV39H1, CBLL1, ODAM, NOC2L, FUS, ELAVL1, PDSS1, NUP85, ALG11, CDC73,
GPR18, AOC3, NR0B2, MIS12, TIMM13, CNOT7, ERAP2, YAP1, SLC2A2, SOAT1, STAT3, RINT1, HAPSTR1, GTSE1, TXNDC5, SEPTIN2, GNL2, DOLK, ANPEP, GCSH, SPAG9, S100P, XPO1, AKT1, DCPH1,
AGMAT, HNRNPC, CASP8AP2, GRB2, HNRNPR, WDR33, F5, ORC6, USP8, ASAP1, LMAN2L, NANS, SCML1, ACSL1, MATN3, KIF4A, LRCH3, GSPT1, H2AZ2, ATP5MF, CD247, B4GAT1, BST2, NAT10, LRRC59,
FOXRED2, BRIX1, TBC1D1, NCAPH, QSER1, PDF, KHDRBS1, POLR1A, ALDH18A1, ADH5, CAPNS1, SLC31A1, RAI1, ACBD3, ZCCHC8, CDCA3, ALG8, TIA1, THOC2, SLC2A4RG, ASF1A, CLTC, SH3D19, NPR2, PIEZO2,
SYNCRIP, NISCH, DHRS11, CASP7, TRIM26, ZNF146, SERPINF2, ZDHHC6, SAC3D1, TRAK2, C4BPB, TRAM2, COASY, PCTP, PPP6C, PHB1, TMEM33, ECD, DDX19A, TBP, EIF4E, RABEPK, TMT1A, PACSIN2, SIRPG,
USP14, XPO7, SLC16A3, SHCBP1, SLC39A6, RBM4, PTPRG, IGF2, PSMD1, CDK4, SLTM, ATP6V0E2, TOMM70, IL2RG, WDCP, HADH, RAB33B, P4HB, SERPINA10, IST1, PAICS, SALL1, GSTT1, BCLAF1, SMARCA1,
SMIM10L1, MCUR1, CENPX, HNMT, DEPDC1, DDR2, MYLK, GEMIN2, LRRC47, EVL, ZFP30, RBM7, CD99, UBP1, ZNF232, SNX5, GLUL, PTCD3, FASTKD2, ASAP3, RPS15A, HELZ, RAD51C, TTI1, SPTLC1,
POLG2, BRD4, THUMPD1, ZNF266, ZNF574, NEK4, SEC62, ANP32B, ANP32E, DMAC2, DNAJC11, POLR3K, CEP170, BRIP1, THAP11, MAK16, MUL1, PRPF4, LRRC20, HKDC1, HS2ST1, GUF1, UTP18, RCC1L, TRA2B,
TSPAN6, CEP350, ANKFY1, PFDN1, CEBPA, SLC25A16, NEMF, PPM1A, KMT5B, EXO1, HACD3, HCLS1, ZBTB35, ZMYM4, CA5A, KPNA3, ITGAX, RBBP6, QTRT2, NDUFA10, PRDX1, CYP27A1, RAB1B, MEN1, EXTL2,
NR1D2, RIOK2, ZBTB20, GTF2I, BTBD3, TGOLN2, SF3B1, SEC13, IL4R, LANCL2, NUSAP1, ABCE1, MAD1L1, GPR171, WDR12, CEP55, TMEM186, FCGRT, PLOD2, ALDH9A1, ARAF
